Organism: Homo sapiens
Source: Enrichr library LINCS L1000 Chem Pert Consensus Sigs
Set type: genes differentially expressed after treatment with a drug or compound
Resource: https://maayanlab.cloud/sigcom-lincs/#/Download

Up-regulated or higher (241):
TRAF5, DUSP22, MT1H, OARD1, CDK5RAP3, ENTPD1, DOCK10, ALG13, SSR4, PPP1R16B, PLAT, NPC2, PLAU, PFDN4, MAFF, COL9A3, KDM5A, EIF4B, SATB2, R3HDM4, EGR2, MTR, CDC25B, LGALS4, HEXA,
MMP9, BHLHE41, PEX2, TNS3, AMIGO2, IGBP1, TNFSF4, EIF4A2, ARHGAP25, PDCD4, P2RX4, COQ8A, ARID4B, CTSD, SQSTM1, ENPP1, THG1L, NEK3, TMEM59, RGS10, DDX42, INHBB, CCDC90B, CBLB, CREBL2,
IGF1R, MT1HL1, KLF9, CD200, TMEM176B, POSTN, MNT, RETREG2, LXN, PABPC3, ADGRG6, PLEKHA5, TMEM176A, CD74, HTATIP2, HSD17B11, LAPTM5, IL16, RAMP1, CCNG2, DDX17, CDKN1B, ATP10B, LMO3, CD37,
CD69, STX16, WDR45, GNAS, AKAP9, PIGP, ARHGAP15, CLEC2B, IMPDH2, HLA-DRA, CFLAR, PNRC1, PTGIS, ZNF217, ZNF277, FBXW4, DLC1, CAMLG, WASHC4, TGIF1, DUSP6, SLC25A6, FOXN3, IRS2, PIM1,
RPL26, NOTCH1, NOP53, LITAF, GALC, PPP2R5C, MBP, KLHDC2, PNISR, FOXO4, GOLGA8H, ANKRA2, ARHGEF2, CLK4, MXI1, TPP1, ZC3H11A, NBR1, HLA-DRB1, UXT, ALOX5AP, OGT, FN1, LMBRD1, GTF3A,
BRD8, SPRY1, MT2A, SNX5, RASSF2, NDUFB1, SH3YL1, CD44, ITPKB, NSA2, PRAF2, CDK19, SH3BP5, PLCB4, HLA-DMB, EIF3F, HOPX, PHIP, CUTA, GCC2, COL5A2, C2CD5, PSMG2, LOXL2, EIF2D,
CD53, SLC35E2B, POLR1D, FCMR, EEF2, GNLY, PMPCB, ASPM, RBM5, ING4, LYPLA1, PAN2, TMEM140, RFX5, RALGDS, RPS6KA5, PNMA2, EAPP, SPINK1, TCF4, RNASET2, GMFG, MATN2, FCGBP, KLHL24,
GABARAPL2, TCTA, PHF3, EVI2A, KCNN4, EIF3L, N4BP2L2, ISG20, TP53, GPR137B, HLA-DPB1, PIK3IP1, MDFIC, BTG1, ORAI3, SPATA20, MYC, BCL2, ABCG1, HBP1, DCK, MARF1, NPIPA1, RUBCNL, WSB1,
CCN2, ZNF706, HLA-DMA, MT1F, LAMP5, RNMT, FGF1, THBS2, CCR7, OPHN1, PSIP1, RELB, AKT3, SAMSN1, CEP57, ERBIN, RPL36, PCMTD2, CSF2RB, TXNIP, ALDH5A1, LETMD1, GAB2, TRAPPC6A, ADAM28,
RGS1, EIF3H, NR1D2, RSRP1, KLF6, PHLPP1, EIF3E, FRYL, PDGFA, ST3GAL5, IL2RG, GOLGA8A, ABCA1, EIF2S3, AP3S1, PTPRC

Down-regulated or lower (239):
IGFBP6, KDELR2, S100A8, RAB5IF, AKR1C3, EBP, CDC25A, PDZK1, RRS1, FADS2, UBE2S, HSPB8, ALDOC, MFAP4, HYAL1, PRKACA, PSMD3, SERPINE2, IL1RN, LRRC47, PPL, AKR1C1, TPD52L1, RHOB, PNP,
CCDC86, IL13RA2, SQLE, AZGP1, SEC13, KCTD12, PHLDA2, RRP1B, ACAT2, USP14, CFB, UCHL1, DNTTIP2, DIXDC1, SCML1, SC5D, CETN2, MLLT11, CRAT, GEM, ME1, HMOX1, GALNT14, SLC2A6, BUD23,
POLR3B, TACSTD2, VLDLR, PACSIN3, FHL1, RTN4, PSPH, EIF4A3, TUBB2A, RBP4, SLC3A1, STUB1, PREPL, HOXC10, SLC31A1, CWH43, ROBO1, TUBG1, GALE, G6PD, POLE3, RDH11, HSPA5, CSRP2, APOB,
CASP7, HSPB1, G0S2, ANXA2, FLRT3, CNN3, DSTN, DSE, ICMT, DHCR24, TWF2, AKR1C2, PRPF19, DDIT4, ACSL1, STMN2, CLU, NAT1, AKIRIN1, GPC3, SFN, TUBB4B, ALDH1A1, DNAJB1, HSPA4L,
PSMD12, SIAH2, LGALS3BP, DHRS2, ALDH3A2, S100A9, TSPYL5, MSMO1, PRDX2, KRT15, RBP1, IER3, ATG101, DNAJA1, PSMD2, KRT10, RAB27A, GCH1, P4HB, PPP2R1B, LTF, CRYAB, STEAP1, SAA4, CHRDL1,
ARG2, FLG, REEP1, SERPINB5, TBC1D9, ENAH, HMGCS1, PEX3, ADGRL2, LRRC59, GNAI1, ACOT7, PFN2, NSDHL, SCO2, YME1L1, RFC2, FKBP1B, PSMG1, MPO, PDSS1, WASF1, ZNF274, SERP1, JPT1,
CDKN1A, ARHGAP29, CTH, IDI1, DEFB1, TOB2, FGL2, RCAN2, AGT, DHCR7, STIP1, CDC6, IDH1, MYCBP, SLC1A1, PELO, ABCD3, SNAP25, PHGDH, PTS, CYB5A, SERPINB7, PALMD, PGD, SVIL,
DCXR, TFF1, DBI, CDA, FDPS, TSLIG3A, CDS1, ARPC5L, FEN1, HIGD1A, FADS1, NQO2, PPP1R3C, BNIP3, TSPAN8, TOB1, MSMB, ARL3, BLVRB, TIGAR, TUBB3, IDH3A, NEFH, SYBU, JMJD6,
CHAC1, CXCL6, PRPF4, RAD23B, PIK3R3, GCLM, INSIG1, CYCS, HSPA1A, TUBA4A, POP4, CSTA, ING2, SLC7A5, RND3, TSPAN13, CLGN, HSPA14, NR2F2, RHCG, TUBB6, PSAT1, NKX3-1, MPZL1, SRPRB,
SLC25A4, ASNS, PIR, AKAP12, WFDC2, IGFBP2, ELANE, ISG15, ANXA6, FASN, NHERF1, GLRX, SCD, ISG20L2

Gene set: PF-05212384
